Gene list: AA-85-KR83_10uM
Species: Homo sapiens
Database: Harmonizome dataset NIBR DRUG-seq U2OS MoA Box Gene Expression Profiles
Description: Dose=10uM, methyl 5-[(E)-(tert-butylcarbamothioylhydrazinylidene)methyl]-1-(2,4-difluorophenyl)pyrazole-4-carboxylate, GPR35 antagonist targeting GPR35 (Novartis, 9581011)
Link: https://pubchem.ncbi.nlm.nih.gov/compound/9581011
Set type: drug perturbation
Association: gene-drug perturbation associations by differential expression of gene following drug perturbation
Measurement: gene expression by RNA-seq

Increased expression (2):
MT2A, GBP5
